Organism: Homo sapiens
Source: Harmonizome dataset LINCS L1000 CMAP Chemical Perturbation Consensus Signatures
Set type: small molecule perturbation
Association: gene-small molecule associations by differential expression of gene following small molecule perturbation
Measurement: gene expression by L1000 assay

Increased expression (240):
LSM6, ZNF770, LSM5, TIAM2, ZNF839, RPS27L, DCLRE1C, MAGI1, CHMP6, PMS1, CNOT7, VPS13C, STAU2, SETD6, SGPL1, PHIP, NUP93, THG1L, PURA, PRDM10, FAM174B, PON2, ZBTB44, UGP2, UNC45A,
SLC24A1, CHD9, CIAPIN1, ZNF236, GAREM1, SERINC5, R3HDM2, BARD1, GPLD1, PEX12, IER3IP1, C1QTNF3, LIG3, PPCS, REV1, TP53TG1, TRIM32, TIA1, NOL8, TRIM66, KCNK1, BMPR1A, ZNF268, ZNF510, PIGN,
DCLRE1A, HESX1, FKTN, ATR, KPLCE, PANK2, CMAS, MTMR9, AKAP8, ZNF623, ARFGEF2, NOD2, TGIF1, ADCY1, INTS9, NUDT13, SALL2, FRY, FAS, EBLN2, PIK3C2B, RPLP1, GABPB1, CCT6B, GYG2,
RMI1, KAT6B, SIAH1, TTC31, PSME3IP1, CNTLN, RPS2, PBK, EXOG, SMARCE1, CDC14B, ZBTB14, PLGRKT, COQ9, ZNF184, KIF24, RNF111, PIEZO2, HELLS, TLK1, FRAS1, SFPQ, BAZ2B, CRYBG3, SEPTIN8,
GATAD1, MLH1, SLCO1A2, COL14A1, COX7C, FASTKD2, SLC38A6, GPR171, PMCH, RPL37, TTC22, TERF1, BRCA1, CEP63, SNUPN, NFYB, PCDHA9, OR11A1, GSTCD, PGAP1, TRMO, CFH, HOXB7, ADAMTSL4, ADGRL3,
C14orf93, PHLPP1, TUBGCP4, PCBD1, MBD1, KCTD9, KLHL28, TUSC3, ASXL2, FSCN1, NFYC, ZNF180, UBE2D2, CCL18, RPS15, WARS2, MOCOS, PIGB, QTRT2, RBM23, RPS3, RNF39, DMAC2L, UQCRB, KATNBL1,
MTX2, DPY19L1, NAE1, VPS54, POU2F1, NKTR, RABEP2, TMPO, XPNPEP1, CLEC4E, POLA1, FZD1, GNAQ, SPINK5, PLA2G7, NEMF, NAAA, LINC00667, SLC35F6, CEP41, ARHGEF40, ATRX, SERPINA1, SLC35D2, HNRNPA3,
ZNF652, CYP3A5, SLC27A2, RPL15, ARL5A, SLC19A3, SPG11, ACR, KIR3DL1, CSTF2T, TLCD3A, PHF20L1, AUTS2, SMAD2, ZNF217, NDE1, FANCI, ADGRG2, DELE1, THRB, LRCH3, NCALD, CCKAR, AGO4, KIF5A,
ZNF551, MAK, CRHR2, FCF1, CDKN1B, RPS6KA5, CEP152, TFCP2, INTS14, CADM1, SUCLG2, GOSR1, RPL4, RXYLT1, OR1G1, GJA4, UBIAD1, LCMT2, MYO19, NDUFC1, PAXIP1, FAM149B1, SNX10, RAD54B, SFRP4,
ZBTB20, OR3A3, UBA3, ZNF84, COX6C, LPAR2, SCAND2P, IL20RA, NPAT, ASCC1, RWDD3, PRRC2C, C1GALT1C1, DPY19L4, FGF13

Decreased expression (230):
KDM5B, LLGL1, CSF2, DNM2, HTR6, SAC3D1, KCNG1, P3H2, NIPAL3, PKD1, EHBP1L1, PPP2R5B, DGKZ, MAP2K3, SLC7A5, ARHGEF28, SLC1A5, AP2S1, CNKSR1, GFI1B, ADAMTS7, SSBP3, APBB1IP, CD7, POLB,
GYS1, VCX2, PLA2G15, MAP7D3, POLR2L, MIR600HG, TFAP2B, AMELY, AKT2, CD5L, TPST2, LIMS2, PPP1R2C, ASB6, LARP6, LRIT1, SLC9A1, PLOD1, HIF3A, VPS37B, CLTCL1, CD22, CCDC85B, MYL9, COTL1,
P4HA2, PMM1, EXTL1, KEL, VASP, GHRH, MAPKAPK2, C1QTNF1, NDRG1, EHD1, FOXK2, TRIM3, SYP, ST6GALNAC4, GTF2A1, MAGEB2, LY9, UCP1, GYPA, CAPN1, SCN4A, LSS, CLK3, TCEAL4, CSF1,
EMC1, CNGB3, STIM1, MAFK, B4GALT1, RCAN1, ARHGAP22, LIN37, AAMDC, DMPK, TGFB2, TRIM46, CARS1, NAB2, TCP10L3, TMCC2, NPPA, YKT6, SCG5, HDAC2, FOLR3, FAM117A, DHPS, CADM4, ASIC3,
SREBF2, PPFIA4, PROP1, SNTG2, DESI1, RRAS, KDELR2, CLCN1, RHCE, ELK1, GATAD2A, RENBP, ZFPL1, RPL23AP7, CDH16, IRF3, PITPNM1, MYH6, TATDN2, AMBN, ISG20L2, ZNF335, CTNNBIP1, CPNE7, SEC13,
GAPVD1, APOBEC2, IFI30, KCNMA1, TNIP1, PADI4, KCTD5, ANGPT1, MYBPC2, DEXI, ASMT, RUNX2, KCNH2, GZMM, MTMR12, PRR14, STAB2, PCBP3, AK1, SV2A, RUVBL2, CLDN7, OTUD7B, PRDM16, UAP1L1,
PRKCSH, G6PD, DHCR7, ERN1, TRMT1, ONECUT2, COL13A1, EHD2, DRAP1, CDR2L, CYTH1, LDLRAP1, PORCN, MKRN2, SPANXD, ATP13A2, UGGT1, COL4A2, NTN3, ADAMTS8, MARS1, BBLN, POFUT2, KDM1A, CAPZB,
B4GALT3, CHRD, HAMP, PPP3R1, INPP5J, UBE2S, RAC2, PTK7, ACTL7B, SMG7-AS1, LCN2, CERK, KLHL1, SIGIRR, OTUB1, MLF1, PTOV1, S1PR2, TFE3, IRF2BP1, POMT1, CDKN2D, IL24, ANXA6, CORO1A,
ABHD17A, EPCIP, TARDBP, RHAG, NDUFS8, GAST, HSPB3, MAP2K2, RHOB, SLC4A1, RSPH14, SBF1, AGO3, FXR2, MYLK, CSRP1, SLC4A3, COPE, MYL4, GAS6, SYN3, SNTA1, SIPA1, OLFML2A, NTN1,
FST, ERCC2, MAP4K2, KLF1, GSK3A

Gene list: BRD-K08353229
